Set: GSE212330 1 V 0 AZACITIDINE HUMAN
Species: Homo sapiens
Database: Enrichr library RummaGEO DrugPerturbations 2025
Study: GSE212330
Set type: genes differentially expressed after treatment with a drug or compound
Resource: https://rummageo.com/

Up-regulated or higher (883):
AADAC, ABCA7, ABCG1, ABHD4, ABLIM3, ABTB1, ABTB2, ACHE, ACVRL1, ADAD2, ADAM8, ADGRD1, ADGRE1, ADGRG3, ADGRG5, ADM, ADORA3, ADRB1, ADTRP, AGXT, AHNAK2, AIF1L, AIM2, AK8, AKR1B1,
AKR1C1, AKR1C2, AKR1C3, ALDH1A2, ALDH1L1, ALDH3A1, ALOX5AP, ALS2CL, AMIGO2, AMZ1, ANGPT4, ANK1, ANKRD33, ANKRD66, ANO1, ANO8, ANXA1, ANXA2, AOC1, AP1S2, APOC1, APOH, APOL1, APOL2, APOL3,
AQP7, AQP9, ARC, ARG2, ARHGAP25, ARHGAP9, ARHGEF16, ARHGEF3, ARID5B, ARRDC3, ARTN, ASAP2, ASGR2, ATF5, ATOH8, ATOSB, ATP6V0A1, B3GNT3, B3GNT8, BAIAP2, BCL11B, BCL2L10, BCL3, BDNF, BEST1,
BIRC7, BLID, BMERB1, BMF, BMX, BRSK1, BTG2, BTN3A3, C10orf105, C18orf32, C19orf33, C1D, C1orf167, C22orf42, C3, C3AR1, C5AR1, C5AR2, C9orf57, CACNA1H, CACNA2D4, CALHM1, CALHM3, CALN1, CAMK2A,
CAPN12, CAPN5, CARD10, CARD11, CARD19, CASKIN2, CASS4, CATSPER1, CCDC63, CCDC88B, CCDC9B, CCL1, CCL13, CCL2, CCL3, CCL3L1, CCL4, CCL4L2, CCL7, CCL8, CCND1, CCR1, CCR5, CCRL2, CD101,
CD200R1L, CD209, CD244, CD248, CD300A, CD300C, CD300H, CD36, CD3E, CD40, CD52, CD53, CD68, CD79B, CD81, CD82, CD86, CDC42EP1, CDCP1, CDKN1C, CDKN2B, CDKN2D, CDPF1, CEMIP, CEMIP2,
CEP170B, CFAP47, CFAP99, CFP, CHAMP1, CHST15, CIROZ, CKMT1B, CLCN4, CLDN7, CLEC10A, CLEC3B, CLEC5A, CLEC7A, CLEC9A, CMKLR1, CNIH3, COL16A1, COL1A1, COL21A1, COL22A1, COL5A1, COL6A1, COL6A3, COL9A3,
COLEC11, CORO1B, CPEB4, CPXM1, CREB3L3, CRIP3, CRYBG2, CSF1, CSF1R, CSF2, CSF3, CSPG4, CT45A10, CT45A5, CT45A8, CTAG1B, CTAG2, CTSS, CTSW, CXCL10, CXCL2, CXCL8, CXCR3, CXorf49B, CXXC1,
CYB561, CYP11A1, CYP1A1, CYP1B1, CYP4F22, CYRIA, CYTH4, DAGLA, DAPK2, DAZL, DCAF4L1, DDAH2, DDIT4L, DDR1, DEPP1, DGAT2L6, DHX58, DLC1, DLX2, DLX3, DMBT1, DMRTA1, DMRTB1, DNAH10, DNAH8,
DNAJB2, DNAJC22, DNASE2, DNER, DNM1, DOCK4, DOLPP1, DSCAML1, DUSP10, DUSP12, DUSP13A, DUSP4, DUSP5, DUSP6, DUSP9, DYSF, EDN1, EGR1, EGR2, EMILIN1, EMP1, ENC1, ENPP2, EPAS1, EPHB2,
EPPK1, EPS8L2, ERV3-1, ERVH48-1, ESPNL, ETV7, EVA1B, EVC, EVI2A, EVI2B, EVPL, EXOC3L4, EXT1, F13A1, FABP4, FAM110B, FAM13A, FAM50B, FBP1, FBXO2, FBXO32, FCER1G, FCER2, FCGR2B, FCGR2C,
FFAR2, FFAR3, FGD2, FGD3, FGFR1, FGL1, FGR, FHAD1, FMO4, FOS, FOSB, FOSL2, FOXL1, FPR1, FPR2, FRG2, FSCN1, FTH1, FXYD2, GAB4, GABARAPL1, GADD45G, GAGE1, GAGE12F, GAGE12G,
GAGE12J, GAGE13, GAGE2A, GALM, GALNT12, GATA2, GBP2, GBP5, GCNA, GDF10, GDF15, GGT7, GIMAP4, GIMAP6, GIPR, GJA1, GJB6, GLI2, GLIPR1, GLIS3, GLMN, GPAT3, GPER1, GPR132, GPR141,
GPR15, GPR17, GPR34, GPR68, GPR84, GRAMD1C, GRAP, GRAP2, GSN, GZMM, H1-1, H1-6, H2AC1, H2AC4, H2BC1, H2BC4, H3C7, H4C15, HAVCR2, HBEGF, HCAR2, HECW2, HELZ2, HLA-DMB, HLX,
HNRNPLL, HORMAD1, HOXB3, HOXB4, HOXB7, HOXC13, HOXD10, HOXD11, HOXD9, HR, HRNR, HSD17B14, HSD3B7, HSFX1, HSH2D, HTRA1, HTRA3, HTRA4, HYDIN, ID1, ID2, ID3, IER3, IER5L, IFI16,
IFI30, IFI35, IFI6, IFIT1, IFIT2, IFIT3, IFIT5, IFITM1, IFITM3, IFNL1, IGF2BP1, IGSF22, IGSF6, IL10, IL10RA, IL12RB1, IL17RA, IL19, IL1B, IL1R1, IL1R2, IL1RN, IL22RA1, IL2RA, IL36R,
IL4I1, IL7R, INA, INPP5J, IPCEF1, IQCN, IQSEC3, IRF1, IRF7, IRF9, IRGM, ISG15, ISG20, ISLR, ITGA3, ITGAD, ITGAL, ITGAX, ITGB5, ITGB7, ITLN1, JAML, JUN, JUP, KCNH2,
KCNJ4, KCNN3, KHDC1L, KIAA0040, KIAA1217, KIFC3, KIR2DL4, KIR2DL5A, KIR2DL5B, KIR2DS1, KIR2DS2, KIR2DS5, KIR3DL2, KIR3DS1, KL, KLF11, KLF2, KLF6, KLHDC7B, KLHL30, KLHL4, KRT13, KRT18, KRT23, KRT3,
KRT7, KRT79, KRT80, KRT81, KRT86, KRTAP1-5, LACC1, LAMB3, LDHD, LDLRAD2, LFNG, LGALS1, LGALS3, LGALS3BP, LILRA5, LILRA6, LILRB5, LIN7A, LMNA, LMTK3, LONP1, LOXL1, LPAR1, LPAR5, LPAR6,
LPIN3, LRP10, LRRC25, LRRC36, LSP1, LTA, LTC4S, LY6D, LY6K, LY9, LY96, LYPD6B, MAEL, MAFB, MAFF, MAG, MAGEA1, MAGEB1, MAGEB17, MAGEB2, MAGEB3, MAML2, MAPK15, MARVELD1, MB,
MBOAT7, MCF2L, MDFI, MEF2C, MEFV, MEIS3, METAP2, METTL9, MFAP2, MGAM, MID2, MILR1, MINDY4, MMP1, MMP10, MMP13, MMP14, MMP19, MMP28, MMP8, MMP9, MMRN2, MOGAT3, MPP3, MPZ,
MRGPRE, MST1R, MTMR11, MTUS1, MUC12, MUC3B, MUC5AC, MVP, MXD1, MYBPH, MYEOV, MYH14, MYL9, MYO18B, MYO5C, MYO7B, MYOF, NAGK, NAV3, NCF1, NCF2, NCR3, NDUFA2, NES, NEU4,
NEURL1B, NKAPL, NKX6-3, NLRC4, NLRP1, NLRP12, NLRP2, NLRP7, NOD2, NPTX2, NR5A2, NRCAM, NRP1, NTSR1, NYNRIN, OAS1, OAS3, OLFML2A, OPRK1, OPTN, OR5B21, ORM1, OSBPL11, OTOF, OTOP2,
OTP, PADI1, PADI4, PAGE1, PAGE2, PAGE2B, PAGE5, PALM3, PARD3, PARP14, PARP9, PAX8, PCDHA1, PCDHA2, PCDHA3, PCDHA6, PCDHB16, PCDHGA11, PCDHGA12, PCDHGA2, PCDHGA3, PCDHGA4, PCDHGA6, PCDHGB1, PCDHGB3,
PCDHGB5, PCDHGB7, PCED1B, PDCD1, PDE2A, PDGFB, PDLIM4, PELI1, PHLDA1, PHLDA2, PI16, PILRA, PIWIL2, PKP3, PLAAT4, PLAC1, PLAC8, PLB1, PLEKHO2, PLIN2, PLXNA2, PLXNA3, PLXNB2, PLXNB3, PNLDC1,
PNMA5, PNMA6E, POC1B-GALNT4, PODNL1, POLD4, POU4F1, PPBP, PPP1R15A, PPP1R16B, PPP1R18, PPP1R27, PRAME, PRDM1, PRICKLE1, PRL, PRR20G, PRR33, PRSS8, PSORS1C2, PTCRA, PTGER3, PTGFRN, PTGS2, PTK6, PTPRCAP,
PTPRE, PTPRJ, PTX3, PYROXD2, RAB34, RAB7B, RAMP3, RAP1GAP, RARRES2, RASGRF1, RASGRP3, RBM47, RCBTB2, RENBP, REPS2, RESF1, RET, REXO2, RGS1, RGS2, RGS3, RHEX, RHOB, RHOXF2B, RIN2,
RIPK3, RIPOR2, RNASE6, RNASEH2A, RTL3, RTP3, S100A10, S100A14, S100A2, S100A3, S100A8, S100A9, S100Z, SAMD9, SCARF1, SCEL, SCN4B, SDSL, SECTM1, SEMA3B, SEMA3C, SEMA6B, SERPINB2, SERPINB5, SERPINB7,
SERPINE1, SERPINF1, SERPINF2, SERPINI1, SERTAD1, SGK1, SH2D3A, SH3TC1, SHH, SHTN1, SIGLEC5, SIGLEC9, SLAMF1, SLC12A6, SLC12A8, SLC1A7, SLC22A3, SLC24A4, SLC26A11, SLC27A3, SLC2A3, SLC43A2, SLC44A4, SLC67A1, SLC6A12,
SLC6A20, SLC6A8, SLC7A7, SLC8A1, SLC8A2, SLCO2B1, SLFN5, SMAD7, SMPD3, SNCG, SOCS1, SOCS3, SOHLH1, SORCS1, SOWAHC, SP140, SPATA12, SPMAP2, SPMIP11, SPNS1, SPOCD1, SPRY4, SPSB1, SQSTM1, SRC,
SRMS, SSH3, SSX1, SSX2, SSX2B, SSX3, SSX4, SSX4B, ST14, ST3GAL6, STAB1, STC1, STC2, STEAP1B, STX1A, SUCNR1, SULT1B1, SUSD3, SYNGR3, SYNPO2, SYTL3, TACSTD2, TAF7L, TAS1R1, TCIRG1,
TCN2, TDO2, TDRD10, TDRD12, TDRD6, TDRD9, TEX11, TEX13C, TEX15, TEX28, TFF2, TFF3, TG, TGFB1I1, TGFBI, TGFBR2, TGM3, THBS1, TIMP3, TIMP4, TJP3, TKTL1, TLR1, TLR2, TLR6,
TLX1, TM4SF19, TMEM100, TMEM150B, TMEM71, TMEM72, TMEM92, TMIE, TMIGD3, TMT1B, TNF, TNFAIP2, TNFRSF10A, TNFRSF10C, TNFRSF18, TNFRSF4, TNNT1, TNNT3, TOGARAM2, TPSAB1, TPSG1, TRAF1, TRANK1, TREML2, TRIB1,
TRIB2, TRIM47, TRPA1, TRPM5, TRPV2, TSPAN15, TTC39A, TTF2, TUBA3E, TUBB2A, TUFT1, TUSC1, TXLNB, TXNIP, TYROBP, UBA7, UBALD2, UBE2U, UBXN10, ULBP2, UPB1, UPP1, VIM, VSIR, VWA5A,
VWF, WNT11, WNT5B, XCL1, XCL2, XIRP1, XPNPEP2, YAP1, YPEL4, YPEL5, ZAP70, ZBTB47, ZC3H11B, ZFP36, ZFP36L1, ZFP57, ZFYVE28, ZG16B, ZNF117, ZNF205, ZNF280A, ZNF30, ZNF300, ZNF385A, ZNF395,
ZNF467, ZNF541, ZNF560, ZNF562, ZNF595, ZNF648, ZNF831, ZNF841

Down-regulated or lower (874):
TSPAN3, DMAC1, NUDT8, BUD23, PRR3, ATAD3A, CCDC51, PSAT1, RRS1, PKP4, SCFD2, BLTP3A, PAICS, EARS2, ANKS6, EEF1AKMT4, LSM7, COA4, CLEC4F, EIPR1, EXOSC2, PNPT1, FDFT1, GPD1L, GAR1,
GBE1, PDCD11, IPO4, GSTP1, RPUSD2, DKC1, STEAP3, PRRT4, ALKBH2, NOLC1, IGF2BP2, TARBP1, DPM3, AARS1, EIF3B, POLE3, RAB33A, TMEM186, FAM81A, MYC, MRPL36, GLCCI1, MYCT1, GAMT, HEATR1,
CCDC136, GPR63, THNSL1, VCF2, FOXN4, MARS1, CCDC25, CHCHD3, DHX33, MRPS26, UCK2, CTU2, SYNCRIP, JADE3, UBQLN4, TGIF2, TUFM, TMEM201, ALDH18A1, UTP20, LAS1L, NAA80, TMEM109, SERBP1, WRN,
POLR2H, EXPH5, TASL, TBC1D30, B3GALT6, KRT2, UBE2E2, PTPRG, KICS2, PRSS12, ACSM3, FAHD2B, L3MBTL3, TMEM163, RNF26, POLR3G, GATB, LYAR, CLEC2A, MCM6, CFAP58, TTLL12, TOMM5, RPL35A, ARL2,
ASPNAT, NARS2, TYSND1, ASB13, UNC5C, AIFM1, FDPS, NEIL2, KCNQ5, ATIC, NT5M, NOB1, PDZD8, SDK1, TWNK, UAP1, SERPINB10, MAP6D1, NEU3, POLR1G, GCSH, H2BC12, IGF1R, GPR153, PITPNB,
TSR1, GLUL, DDX56, HIRA, ST8SIA3, RBM28, SLC25A21, GOT2, SLC37A4, ECI2, POLD2, DNAAF5, SLC25A19, IFT57, CCNJ, APEX1, IFT56, MARS2, ZNF775, MYCBP, PSMG3, ZNF280C, CCDC62, PUS7, NOAZFP,
TNFRSF19, POLR3D, RPL7A, DUS3L, COA7, PRDM13, MRM1, ERGIC1, FBXO41, EXOSC5, SSX7, PER1, CCND2, MRPL11, ATXN10, CCDC86, EEF1E1, MLC1, MTCL1, MRPL4, DPF1, PPARGC1A, B9D1, SRPX, FRMD3,
PLCE1, MTFP1, BCS1L, USP54, P2RY8, NUFIP1, SLC7A5, TFB1M, AHCY, MROH8, ASIC1, KAT2A, KCTD3, ATAD3B, TTC8, SPTBN2, TIMM21, CGNL1, ALDH1B1, PRMT1, DHODH, ANKRD27, TXNDC5, SDHAF4, ANAPC1,
RSL1D1, LYRM4, SNU13, DCHS1, ADAT2, DTD2, LZTFL1, NXT1, TLN2, AKAP1, ABCA5, WWOX, RCL1, MANEAL, MCAT, BOP1, PALD1, PLD6, ADISSP, GALNT3, TANGO6, TMEM218, EBPL, SIGMAR1, TBL3,
CTPS1, THADA, URB2, ACSS1, LAMP5, XRCC2, BCAT1, NDC1, MTR, EIF5AL1, PPRC1, MRPS9, PIGU, DUSP3, MRRF, SSRP1, MCU, ZMYND19, PRMT3, PARP1, MCM3, CHRNA5, TMEM147, MMAB, SLC43A1,
DEFB1, SCO1, H2AC6, TTI1, NBPF3, THOC3, C1QBP, NME7, SLC9B2, EEF2KMT, PHB1, NOL10, FAIM2, GPHN, AK4, MTHFD1L, FAM216A, ZNF395, TMEM97, SMARCC1, WDR25, GCAT, MSTO1, RIOX2, CEP83,
RIDA, TIMM50, PPIL1, ALKBH3, ACY1, METTL16, KHK, FAM117B, LHPP, GEMIN4, MIS18A, GNL3, IRF8, DNAJA3, UMPS, SLC29A1, PEX5, SETDB2, CD302, NREP, TGFBRAP1, SMIM45, EIF2D, CLEC12A, KDM1A,
MPPED1, GPATCH4, NHP2, CLTCL1, AEN, GRB10, RPIA, COASY, RYR2, COMMD3-BMI1, ARHGEF10L, ERBB4, EME1, UTP4, PFAS, SRMS, NDUFV1, CCNB1IP1, CEP41, AQP5, REXO4, PODXL, GSTM4, LARS2, BACE2,
DYNLT2B, THBS4, KNOP1, CCDC169, DPH2, GINS2, RTN4IP1, AMOTL1, FCHSD2, CCDC169-SOHLH2, VIT, H4C15, BCL11A, OSGEPL1, SLAMF8, QTRT1, TIMM8A, ACTL8, MRPS35, METTL1, ABCF2-H2BK1, ADA, HPRT1, SLC16A10, KANK4,
TRMT5, DUS2, LRRC20, QTGAL, TFAP4, MRPS18B, ENTPD7, WDR12, RUVBL1, MACROD1, PRKAR1B, KBTBD11, FBL, PROCR, MRPL12, LTV1, ENTR1, SLC27A2, ZC3H8, C12orf75, SERPINB1, PRRT1, ACOD1, AARSD1, PYCR3,
H2AC12, AGBL5, NME1-NME2, GRWD1, RCC1, SCD, FARSA, HS3ST2, PPM1H, SPON2, HES6, NASP, NPM1, MRAS, CYB5R5, EXOSC7, SORD, CUTC, NOP16, EEF1B2, PPIH, PIERCE1, PAX5, TRIP13, AK2,
SLC35F2, GPT2, FAHD2A, FKBP4, IMPDH2, EIF5B, RPL35, POC1A, HSPA4L, RPP40, QPCTL, MECR, CHID1, TIMM9, CACNA2D3, ENTPD1, IPO5, GRAMD4, PACRGL, NME1, GLB1, SLC18A2, TTC27, TMOD1, PMS1,
HSF2BP, SEC31B, POLDIP2, DNAJB5, SNRPD2, GEMIN6, SRI, CD38, H2BC17, SLAIN1, WDR36, NXF3, EIF3C, TRMT61B, PPP2R3B, CUEDC2, LOC102724560, USP51, MRPL24, SLC1A5, TSLIG3B, XPO4, IQCK, LYRM7, LANCL1,
C4orf46, CMSS1, CLNS1A, MRM3, NPM3, HILPDA, GALNT14, PRDX5, FERMT1, WDR46, CARM1, H2BC14, RACK1, GARS1, IMMP2L, PDCD2L, SF3B5, LETM1, APBB2, CAMK1D, BYSL, FAM86B1, RPL18A, RPGRIP1L, HLF,
HOXC4, TAFA3, SMIM10, DEPTOR, CFAP298, SLC39A14, FBXO36, WWC1, RABEPK, OTULINL, NUP160, DTD1, SACS, STOM, LRRC75A, LGALS12, CDIN1, ZDHHC9, LONP1, MLST8, NRXN3, ANKRD16, FUT4, WNT10B, ANP32B,
CREB3L2, TOMM22, ALG3, PHF24, FAM78A, TOMM34, STXBP5L, SDHAF3, TFB2M, ALDH5A1, PTMA, POLR3E, ALDH4A1, THEM6, POLR1E, NOL6, CFAP96, FKBP5, PARP8, NUP93, COQ8A, ART3, PODXL2, CFDP1, TYMS,
CFAP97, ARHGAP8, ANGEL1, BEND3, CAB39L, FHIT, TMEM135, RRP9, TIMM13, SERPINB6, PM20D1, ELFN1, CITED1, EML1, TSFM, IPO11, POLR1A, OPN3, CLYBL, PRTN3, ZRANB3, PRTG, GNAL, PES1, MRTO4,
CD320, INTS13, CTXN1, THOP1, MDN1, MT1G, ARHGEF10, MCM7, SEMA4A, DIPK1A, B4GALT2, XPOT, HIBADH, TUBE1, WARS2, CPNE7, SLC39A3, RPL36, IARS1, ZNF618, FAM156B, IL17D, NUDC, H3C7, MYB,
KATNB1, PUS1, HLA-DRA, SFXN2, BEX2, NCBP2AS2, E2F5, ZBED4, DPCD, PDSS1, MVB12B, STOML2, PSMA8, POLR2F, CDCA7, SPPL2A, GRAMD1B, DEAF1, TOMM20, CD24, TSEN2, EIF4EBP3, SRR, YDJC, TNN,
RPL14, DNAAF10, FBXO4, TMEM231, ARMC6, CEP70, DHCR7, DCUN1D5, ZNF23, SLC36A4, PTPRU, AMER1, NUP35, WDR27, CYFIP2, CLMB, ACTR3B, COX11, NTN1, FAM161A, FAM229B, MRPL3, GCDH, P2RY2, KATNAL2,
ACOT7, SNRPF, HDDC2, CENPH, PPP1R14A, ARK2C, PA2G4, SMIM29, ELP2, NOP14, MIPEP, MYBL2, SKIC8, HGH1, WDR3, DYRK3, FABP6, CHST10, XPO5, GRIN3A, RBFA, PRKDC, CYP27B1, CFAP263, PTPRN2,
DYRK4, ERLIN1, ANKRD13B, ACACA, TIMM10, DNAJC5, C8orf33, PUM3, METTL26, TTLL11, ACOX3, MYBBP1A, DDC, DEFA4, PRMT5, P4HB, RFXAP, ERG, TMEM177, DPH7, NUBPL, TOP1MT, ELANE, PHYHIP, PTGR2,
NBPF8, DERL3, FBN1, METTL8, HADH, ACTR5, NAT10, ZSCAN5A, ELOVL3, VARS1, POLR1H, WDR4, CTU1, CAMKK2, INSIG1, TCOF1, TOMM40, KIF9, PRXL2A, LARS1, CLUH, MAGED1, KAT14, ERAL1, RHOBTB1,
IMP4, TUBGCP4, BCAT2, WDR43, NME2, SLC7A1, PDF, ATF4, RFT1, NIP7, EIF2B3, FASN, MTHFD1, NCR3LG1, CHCHD6, SFXN4, THAP4, GEMIN5, EIF4EBP1, EBNA1BP2, ASNS, ATP8A1, KCNN2, PPM1G, SLC25A28,
NOC3L, EPRS1, RPUSD4, KCNAB1, NIPSNAP1, PSMG4, LRPPRC, PTGER2, FADS2, RPS2, NAA38, TERT, SLC9A2, PLPPR3, GTF3A, SATB1, GART, SUPV3L1, DNAAF11, PTCD2, RAB44, PTDSS1, IMPACT, MEX3A, AFF3,
RRP7A, CD163L1, PPIL6, SLC16A1, SOAT1, P2RX5, ZNF584, CENPV, ANKRD33B, ZNF48, FARS2, SLC5A6, NLE1, STRBP, PHGDH, PYDC5, LRRC2, H2BC26, ALCAM, TRAP1, FBXO10, KLHL31, NTHL1, SLC2A5, PCCB,
LIPT1, EFNA3, POLR1B, DDX10, ADAMTS9, TMEM161A, TRIT1, TIAM1, WDR31, GALP, ST6GALNAC3, ABCF2, UNG, MS4A3, ERI3, HTRA2, IFRD2, ANKLE1, CFAP57, MRPL37, BZW2, H2AC11, DCTPP1, ADGRA3, BCKDHA,
SMN2, YARS1, RAD54L, ALDH1A1, BCL9, AZU1, RUVBL2, CRYZ, BCCIP, FARSB, IGFBP2, PARVB, RPS14, ZNF22, SLC27A5, RNASE11, H2BC13, CTNNAL1, IRAG2, PMPCA, KYAT1, URB1, SSB, PIK3CB, TXLNG,
MBLAC2, POLR1D, SLPI, PDYN, SMYD5, SAMD13, MRPS2, ZNRF3, SMC1B, RPL19, MRPS27, CDCA7L, C15orf61, RRP1B, SHMT2, ZNG1B, SLC46A1, TLE1, ADAM12, RPS5, RALGPS2, DNPH1, GFI1, DGKI, DMAP1,
LIMA1, FZD4, ATP5MC1, NTRK3, LDAH, ASS1, DNAAF3, TTLL1, TMEM132E, KAZN, CD207, SAMD10, SUGCT, GMDS, NLN, NDUFAF2, TAF4B, FSTL3, TIMM44, COQ3, PCYT1B, CDK4, APP, AFF2
